Screen: Regulators of  total accumulation  of LDLR in HuH-7
Species: Homo sapiens
Database: BioGRID ORCS
Description: Genes with a significant negative score show decreased levels of LDLR upon KO, genes with a significant positive score show increased levels of LDLR upon KO
Cells: HuH-7 (Hepatoma Cell Line)
Setup: Timecourse, 14 Days
Phenotype: protein/peptide accumulation
Library: CRISPRn targeted library (Ginsburg, 2021) (CRISPRn, knockout, Cas9)
Format: Pool, phenotype screen
Genes scored: 1751
Analysis: MaGeCK
Hit criterion: Score.2 (FDR) < 0.05 OR Score.4 (FDR) < 0.05
Study: Emmer BT (2021), PMID 33513160

Hits (97):
- LDLR (low density lipoprotein receptor): MAGeCK neg score 1.13e-40
- SCAP (SREBF chaperone): MAGeCK neg score 2.66e-18
- MIR6886 (microRNA 6886): MAGeCK neg score 9.87e-18
- TAF2 (TATA-box binding protein associated factor 2): MAGeCK neg score 7.89e-15
- PROX1 (prospero homeobox 1): MAGeCK neg score 2.86e-14
- CABIN1 (calcineurin binding protein 1): MAGeCK neg score 2.73e-13
- HNF4A (hepatocyte nuclear factor 4 alpha): MAGeCK neg score 4.38e-13
- INTS1 (integrator complex subunit 1): MAGeCK neg score 1.27e-12
- MED12 (mediator complex subunit 12): MAGeCK neg score 3e-12
- CEBPA (CCAAT enhancer binding protein alpha): MAGeCK neg score 2.52e-11
- TAF8 (TATA-box binding protein associated factor 8): MAGeCK neg score 2.36e-10
- ELOF1 (elongation factor 1): MAGeCK neg score 8.29e-10
- MESD (mesoderm development LRP chaperone): MAGeCK neg score 1.43e-09
- STAG2 (STAG2 cohesin complex component): MAGeCK neg score 1.51e-09
- SETDB1 (SET domain bifurcated histone lysine methyltransferase 1): MAGeCK neg score 1.69e-09
- CHD7 (chromodomain helicase DNA binding protein 7): MAGeCK neg score 2.47e-09
- HYOU1 (hypoxia up-regulated 1): MAGeCK neg score 7.59e-09
- MTA2 (metastasis associated 1 family member 2): MAGeCK neg score 9.4e-09
- TMEM165 (transmembrane protein 165): MAGeCK neg score 1.09e-08
- MBTPS1 (membrane bound transcription factor peptidase, site 1): MAGeCK neg score 1.09e-08
- RABIF (RAB interacting factor): MAGeCK neg score 1.32e-08
- SUMO2 (small ubiquitin like modifier 2): MAGeCK neg score 1.95e-08
- MSTO1 (misato mitochondrial distribution and morphology regulator 1): MAGeCK neg score 2.58e-08
- USP22 (ubiquitin specific peptidase 22): MAGeCK neg score 5.46e-08
- IRS1 (insulin receptor substrate 1): MAGeCK neg score 7.83e-08
- RAB10 (RAB10, member RAS oncogene family): MAGeCK neg score 2.06e-07
- HNRNPU (heterogeneous nuclear ribonucleoprotein U): MAGeCK neg score 2.64e-07
- TAF1 (TATA-box binding protein associated factor 1): MAGeCK neg score 5.93e-07
- INTS8 (integrator complex subunit 8): MAGeCK neg score 9.22e-07
- TAF10 (TATA-box binding protein associated factor 10): MAGeCK neg score 1.42e-06
- INTS2 (integrator complex subunit 2): MAGeCK neg score 1.45e-06
- MBTPS2 (membrane bound transcription factor peptidase, site 2): MAGeCK neg score 1.94e-06
- PDRG1 (p53 and DNA damage regulated 1): MAGeCK neg score 2.41e-06
- DROSHA (drosha ribonuclease III): MAGeCK neg score 2.69e-06
- INTS6 (integrator complex subunit 6): MAGeCK neg score 2.78e-06
- CFAP298 (cilia and flagella associated protein 298): MAGeCK neg score 2.86e-06
- GTF2A2 (general transcription factor IIA subunit 2): MAGeCK neg score 2.87e-06
- PIAS1 (protein inhibitor of activated STAT 1): MAGeCK neg score 4.36e-06
- GNB1L (G protein subunit beta 1 like): MAGeCK neg score 7.31e-06
- MED26 (mediator complex subunit 26): MAGeCK neg score 1.07e-05
- GPN2 (GPN-loop GTPase 2): MAGeCK neg score 1.79e-05
- INTS12 (integrator complex subunit 12): MAGeCK neg score 2.14e-05
- SKIC8 (SKI8 subunit of superkiller complex): MAGeCK neg score 3.44e-05
- POLR3C (RNA polymerase III subunit C): MAGeCK neg score 3.93e-05
- STT3A (STT3 oligosaccharyltransferase complex catalytic subunit A): MAGeCK neg score 4.4e-05
- DYRK1A (dual specificity tyrosine phosphorylation regulated kinase 1A): MAGeCK neg score 6.57e-05
- VPS35 (VPS35 retromer complex component): MAGeCK neg score 7.05e-05
- DPAGT1 (dolichyl-phosphate N-acetylglucosaminephosphotransferase 1): MAGeCK neg score 8.66e-05
- POLR2L (RNA polymerase II, I and III subunit L): MAGeCK neg score 8.99e-05
- TAF7 (TATA-box binding protein associated factor 7): MAGeCK neg score 9e-05
- NELFB (negative elongation factor complex member B): MAGeCK neg score 0.0001
- ATP13A1 (ATPase 13A1): MAGeCK neg score 0.000114
- UXT (ubiquitously expressed prefoldin like chaperone): MAGeCK neg score 0.000167
- MORC2 (MORC family CW-type zinc finger 2): MAGeCK neg score 0.00018
- RBM3 (RNA binding motif protein 3): MAGeCK neg score 0.561
- COMMD3 (COMM domain containing 3): MAGeCK neg score 0.801
- SMARCB1 (SWI/SNF related BAF chromatin remodeling complex subunit B1): MAGeCK neg score 0.816
- FRYL (FRY like transcription coactivator): MAGeCK neg score 0.834
- ARPC3 (actin related protein 2/3 complex subunit 3): MAGeCK neg score 0.864
- WDHD1 (WD repeat and HMG-box DNA binding protein 1): MAGeCK neg score 0.88
- ATP6AP2 (ATPase H+ transporting accessory protein 2): MAGeCK neg score 0.888
- RALGAPB (Ral GTPase activating protein non-catalytic subunit beta): MAGeCK neg score 0.897
- HYPK (huntingtin interacting protein K): MAGeCK neg score 0.92
- EBP (EBP cholestenol delta-isomerase): MAGeCK neg score 0.923
- PIK3C3 (phosphatidylinositol 3-kinase catalytic subunit type 3): MAGeCK neg score 0.944
- RAB5C (RAB5C, member RAS oncogene family): MAGeCK neg score 0.958
- COMMD2 (COMM domain containing 2): MAGeCK neg score 0.961
- PDCD10 (programmed cell death 10): MAGeCK neg score 0.969
- WASHC3 (WASH complex subunit 3): MAGeCK neg score 0.974
- CHP1 (calcineurin like EF-hand protein 1): MAGeCK neg score 0.975
- CAB39 (calcium binding protein 39): MAGeCK neg score 0.976
- HDAC3 (histone deacetylase 3): MAGeCK neg score 0.979
- KDM3B (lysine demethylase 3B): MAGeCK neg score 0.98
- PRPF38B (pre-mRNA processing factor 38B): MAGeCK neg score 0.987
- GAGE1 (G antigen 1): MAGeCK neg score 0.987
- ACTR3 (actin related protein 3): MAGeCK neg score 0.991
- WASHC4 (WASH complex subunit 4): MAGeCK neg score 0.992
- WDR13 (WD repeat domain 13): MAGeCK neg score 0.993
- IRF2BP2 (interferon regulatory factor 2 binding protein 2): MAGeCK neg score 0.996
- TBC1D25 (TBC1 domain family member 25): MAGeCK neg score 0.997
- EMC6 (ER membrane protein complex subunit 6): MAGeCK neg score 0.998
- RAB7A (RAB7A, member RAS oncogene family): MAGeCK neg score 0.998
- VMA22 (vacuolar ATPase assembly factor VMA22): MAGeCK neg score 0.999
- TFRC (transferrin receptor): MAGeCK neg score 0.999
- TAOK1 (TAO kinase 1): MAGeCK neg score 1
- GAGE12B (G antigen 12B): MAGeCK neg score 1
- ARPC4 (actin related protein 2/3 complex subunit 4): MAGeCK neg score 1
- PEX6 (peroxisomal biogenesis factor 6): MAGeCK neg score 1
- VPS35L (VPS35 endosomal protein sorting factor like): MAGeCK neg score 1
- TGIF1 (TGFB induced factor homeobox 1): MAGeCK neg score 1
- STK40 (serine/threonine kinase 40): MAGeCK neg score 1
- H2BC3 (H2B clustered histone 3): MAGeCK neg score 1
- SPNS1 (SPNS lysolipid transporter 1, lysophospholipid): MAGeCK neg score 1
- CDIPT (CDP-diacylglycerol--inositol 3-phosphatidyltransferase): MAGeCK neg score 1
- CCDC22 (CCC complex scaffolding subunit CCDC22): MAGeCK neg score 1
- MYLIP (myosin regulatory light chain interacting protein): MAGeCK neg score 1
- AP2M1 (adaptor related protein complex 2 subunit mu 1): MAGeCK neg score 1
